Ponatinib_HS-578T
Homo sapiens, Harmonizome dataset Tahoe Therapeutics Tahoe 100M Perturbation Atlas

Ponatinib perturbation in HS-578T cell line (Tahoe Therapeutics)

Set type: drug perturbation
Association: gene-drug perturbation associations by differential expression of gene following drug perturbation
Measurement: gene expression by RNA-seq

Increased expression (100):
FN1, MYH9, PABPC1, POSTN, TGFBI, CALR, COL6A3, COL1A1, SPOCK1, ENO1, LDHA, SPARC, LAMC1, SLC39A14, HLA-B, STC2, KCNMA1, COL3A1, FLNA, IGFBP7, GANAB, B2M, COL5A1, EEF2, UBR5,
PSD3, P4HB, RPS8, COL1A2, RNF220, EEF1G, COL4A1, RPS3, COL6A1, SPTBN1, SLC6A6, RPL13A, NFIX, PLEC, YBX1, COL7A1, CANX, PFN1, RPL5, IFI6, CFB, PDE4D, PCBP2, RPL36, ZMIZ1,
TPM2, COL4A2, VEGFA, RPL26, ZNF292, PRELID2, PPP1R15A, TMEM59, NCOR2, DPYSL3, ARRDC3, GAPDH, EGFR, COL6A2, ITGA5, RPS2, GOLGA4, HLA-A, OPTN, MYL6, TAPBP, RPS19, CYB5R3, PLEKHA4, CTSB,
LPP, TNIP1, AHCYL1, APP, OS9, RPL6, TLN1, TOP2A, LMNA, CD99, BRD4, LOXL2, ITGA11, HMGA1, RBFOX2, HNRNPA2B1, FBXL7, RPS12, PIEZO2, VASP, S100A9, HNRNPA1, CALU, ZBTB20, ARHGEF10

Decreased expression (100):
CXCL8 HSPA5 IER3 SERPINE1 STC1 CDH13 TM4SF1 TRIO YWHAZ NDRG1 ITGA2 HMGA2 ELL2 INHBA F3 PLOD2 TIMP3 TMSB10 ATP13A3 CD44 TMEM158 ERRFI1 VIM TFPI HSP90AA1
IL6 FTL IGFBP3 CALM1 HYCC1 ALCAM FNDC3B MAP4K4 EXT1 CLIC4 BZW1 DCBLD2 PTMA JARID2 NAMPT TIMP1 PNRC1 SLC5A3 LIMS1 RPLP1 TMEM165 BHLHE40 CLMP TMSB4X SLC4A7
SLC20A1 JUN ADAMTS6 PTPN12 MAP1B PDE10A DOCK5 MTSS1 RPS24 RTN4 EFNA5 PAPPA ASPH GBE1 SIPA1L3 CXCL3 USP34 ZBTB38 PTGS2 SLC16A1 IL6ST VDAC1 BTG1 KDM7A DUSP6
NUMB H1-0 MRTFA PTK2 PJA2 RRBP1 ZFAND3 OSMR RPS20 PGK1 SERPINE2 DLG1 UBE2E2 SEMA5A AFF4 AP3B1 RND3 NAV1 IRF2BP2 SLC25A36 RPLP0 NALF1 RIPK2 LMAN1 RPL14
